Gene set: Clomipramine-115 mg/kg in Water-Rat-Heart-5d
Species: Rattus norvegicus
Database: Enrichr library DrugMatrix
Set type: genes differentially expressed in rat or human cells and tissues after a compound
Resource: https://ntp.niehs.nih.gov/drugmatrix/

Up-regulated or higher (273):
Acsl1, Txnip, Tob2, S100a4, Hspa5, Mrpl18, Ube2j2, Ccnd2, Cblb, Tln2, Atp5mc3, Vps51, Vim, Tacr1, Pdlim5, Rasa1, Cdc42, Capn15, Spop, Map3k12, Cpd, Sult1a1, Ak3, Pdk4, Galnt2,
Ehd4, Serpini2, Cox10, Gpr21, Herpud1, Dyrk2, Ctsl, Stx7, Papss1, Igfbp3, Ube2r2, Gldc, Pld2, Mfn2, HIST1H4B, Pyroxd2, Igfbp5, Zdhhc20, Lmo4, Sln, Ints13, Itm2c, Cpne3, Adipor2, Ube2b,
Cbx6, Ahdc1, Mrpl43, Nf1, Btbd10, Rbms3, Mrpl45, Paics, Laptm4b, Ndufb11, Tsn, Tceal9, Ppp3ca, Scn4a, Msi2, Stt3b, Dapk1, Mypn, Rxrg, Rhoa, Aoc3, Ddx6, Psme1, Wdr37, Mmp2,
Slc25a4, Nfib, RGD1561181, Rnf166, Cidea, Ybx3, Rbsn, Magt1, Baat, Lamp2, Park7, Mpp1, Casq2, Pxmp4, Rab8b, Rtn4, Glul, Abi3bp, Fyttd1, Cyp26b1, Efr3a, Nptxr, Klf9, Maf, Faap24,
Cisd2, Gnao1, Vezf1, Rai14, Csde1, Klf6, Cldnd1, Ldb3, Psmd2, Fth1, Mxd4, Use1, Kcna2, Tsc22d4, Hmga2, Qki, Tfam, Pecr, Kmt5a, Ccng1, Abi1, Popdc2, Gapvd1, Isg20l1, Nlgn2,
Hip1, Nsa2, Apoe, Dcn, Zeb1, Adora3, Gda, Gpatch8, Cox17, Zbtb7a, Cdkn1c, Cul5, Sesn1, Inhbe, Cavin1, Tcp1, Etfb, Tmed7, Abcc1, Akap1, Efnb3, Gstp1, Rpp14, Ttn, Txlnb,
Chd7, Hddc2, Asxl1, Gsta2, Pts, Plcd1, Banf1, Secisbp2l, Ppargc1a, Fitm2, Sytl2, Oxr1, Pcmtd2, Stx4, Tor1aip1, Hccs, Usp2, Tmed9, Cd47, Foxa3, Fkbp5, Alcam, Rcor1, Ybx1, Copz1,
Bach1, Tcf4, Swi5, Ppp4r3a, Trappc5, Pfkm, Cacna2d1, Psmc2, Pum1, Eif3a, Stard10, Anp32a, Daam1, Icam1, Trio, Srrm2, Mef2a, Cdk19, Hrg, Cdc50a, Ppp1r18, Camk2g, Abhd8, Nt5e, Arhgef12,
Gpcpd1, Ctsd, Hltf, Trim63, Tns1, Rpl39, Myadml2, Cops9, Dusp7, Pola2, Bmpr2, Mrps5, Wbp1l, Atp6v1c1, Sfrp2, Cdh13, LOC100125365, Rbm25l1, Mylk3, Ccdc86, Ddx24, Utp3, Sert1, Khdc4, Gpx3,
Ptgr1, Slc4a4, Tnf, Cnot7, Ccnt2, Myo9b, Mgat3, Tmed2, Glod5, Plpp3, Mtmr9, Rabl6, Dusp2, Sertad2, Desi2, Lman1, Zmynd8, Papola, Pfdn2, Klf15, Msl2, Prkaa2, Irf2bpl, Kcnk3, Scn7a,
Dst, Stat3, Med1, Add3, Dhrs7c, Sars1, Mgp, Jade1, Synj2, Psma4, Mtdh, Cd36, Chst10, Hnrnpa1, Eps8, Pabir1, Psmd4, Ghdc, Palm2akap2, Klf4, Atp2b1, Cxxc5, Tmem256

Down-regulated or lower (327):
Acaa2, Acadl, Acadm, Acads, Acadvl, Acat1, Acot13, Acox1, Acss2, Acta1, Acta2, Actn2, Akr1a1, Akr1b1, Akt1, Akt2, Alas1, Anapc5, Ankrd10, Ap1s2, Apoo, Araf, Arap1, Arf4, Arhgap21,
Arid2, Arl8b, Atp5f1a, Atp5f1c, Atp5f1d, Atp5mc1, Atp5pb, Bag1, Bckdk, Bola3, Btbd1, Btg2, C1qbp, Calm2, Calm3, Cav1, Cavin3, Ccn2, Cd74, Cdv3l1, Cfl1, Chchd3, Chpt1, Churc1, Cisd1,
Coa5, Col4a1, Col6a1, Col6a3, Coq10a, Cox5a, Cox7a2l, Cox7b, Cox8b, Cpt1b, Cpt2, Crat, Cryab, Cs, Csrp3, Ctbp1, Cycs, Decr1, Dennd2b, Dennd5a, Depp1, Dffa, Dlat, Dnaja2, Dnpep,
Dock9, Dpp7, Dram2, Dsp, Dusp3, Dync1i2, Dync1li2, Egln3, Ehd2, Eif4e, Emc2, Fabp4, Fam120a, Fam162a, Fblim1, Fbxw5, Fermt2, Fhl1, Fhl2, Fos, Fundc1, G0s2, Gja1, Gnb1, Grpel1,
Gspt1, Guk1, Habp4, Hadh, Hadhb, Hcfc1r1, Hfe, Hhatl, Hipk1, Hk1, Hnrnpk, Hopx, Hprt1, Hrc, Hsbp1, Hspa8, Hspb6, Hspb7, Hspb8, Hspe1, Idh3a, Immt, Inpp5a, Itga7, Kat2b,
Kgd4, Kiaa1191, Klhl41, Kmt2b, Lama4, Lamb1, Lamp1, Lamtor1, Lamtor2, Larp4b, Ldha, Ldhal1, Ldhb, Lmcd1, Lmod2, LOC100910973, LOC120101643, LOC120102456, LOC685548, LOC690109, Lrpprc, Lrrfip2, Ltbp4, Luc7l2, Macrod1,
Marchf6, Mdh1, Mdh2, Me1, Mfge8, Micos10, Mims1, Mlip, Mmp15, Mpc1, Mrfap1, Mrpl11, Mrpl17, Mrpl28, Mrpl41, Mrps12, Mrps18b, Mrps23, Mrps30, Mrps35, Mrps7, Mrps9, Mtch2, Mtus1, Mtx2,
Myadm, Mybpc3, Myh9, Myl3, Nap1l4, Ndfip1, Ndrg4, Ndufa3, Ndufa5, Ndufb10, Ndufb5, Ndufb7, Ndufb8, Ndufs2, Ndufs6, Ndufs7, Ndufv2, Nek9, Nexn, Nisch, Nme2, Nnt, Nrep, Osbpl9, Oxa1l,
Pacc1, Pacsin2, Pcsk6, Pdcd6, Pde4dip, Pdk1, Pdlim1, Penk, Pgam1, Pgk1, Phb2, Phldb1, Pitpnb, Pkdcc, Plcg1, Plec, Pln, Plpp7, Pmm2, Pole4, Ppa1, Ppif, Ppp1cb, Ppp1r3c, Prdx1,
Prph, Psmb4, Ptpn11, Pxmp2, Rab11a, Rack1, Raly, Ran, Rangrf, Rbm39, Rbpms2, Rcan2, Rere, Rhot1, Rnf10, Rnpep, Rpl23, Rpl29, Rpl32, Rpl6, Rps11, Rps19, Rps20, Rps3a, Rps6,
Rpsa, Rrad, Rtl8a, Samm50, Scn1b, Scp2, Sdcbp, Sdhb, Sdhd, Selenof, Serf2, Sgcb, Shank3, Slain2, Slc12a7, Slc16a1, Slc25a3, Slc35f5, Slc38a2, Smap2, Smim7, Smpd1, Smyd2, Snrpb, Snx3,
Sod2, Spag9, Sparc, Sparcl1, Spink8, Sptbn1, Srsf11, Stmn1, Sub1, Suclg1, Sugp2, Tagln2, Tbca, Tfrc, Tgm2, Timm10, Timm8a1, Tln1, Tmem14c, Tmem204, Tmem38a, Tmem50b, Tmem65, Tnfrsf12a, Tnni3,
Tnni3k, Tpm1, Tpm4, Tpt1, Trim72, Tsc22d1, Tspan12, Tuba1b, Tubb4b, Ube2g2, Ucp2, Ugp2, Uqcrc2, Uqcrh, Usp28, Vdac2, Vdac3, Vegfa, Vegfb, Wdr1, Wdr13, Wdr83os, Wsb2, Xirp1, Ywhag,
Ywhah, Zfp638
